Organism: Homo sapiens
Source: Harmonizome dataset LINCS L1000 CMAP Signatures of Differentially Expressed Genes for Small Molecules
Set type: small molecule perturbation
Association: gene-small molecule associations by differential expression of gene following small molecule perturbation
Measurement: gene expression by L1000 assay

Increased expression (17):
1060P11.3 BRD4 CCL13 GADD45A GDF15 H1-2 KLF4 LDLR LMNA MAFB MAP2K5 NEU1 PHLDA2 RNH1 SIDT2 STAB1 TPPP3

Decreased expression (10):
- GSTM3 (glutathione S-transferase mu 3)
- C6orf62 (chromosome 6 open reading frame 62)
- CLIC4 (CLIC family member 4)
- FPGS (folylpolyglutamate synthase)
- BEX1 (brain expressed X-linked 1)
- ALCAM (activated leukocyte cell adhesion molecule)
- FHL1 (four and a half LIM domains 1)
- GATM (glycine amidinotransferase)
- SNRPB (small nuclear ribonucleoprotein polypeptides B and B1)
- TGFBR2 (transforming growth factor beta receptor 2)

Set: BRD-K03109492_-666_MCF7_6.0_h_10.0_um
